Organism: Mus musculus (genes given as human orthologs)
Source: Harmonizome dataset RummaGEO Gene Perturbation Signatures
Set type: gene perturbation
Association: gene-gene perturbation associations by differential expression of genes across RNA-seq samples from NCBI GEO
Measurement: gene expression by RNA-seq

Increased expression (1005):
HMCES, MED27, CCNB2, NADSYN1, EFCAB7, NEDD1, NDUFA10, TNPO1, FNDC3A, USP46, SATB1, ATAD1, ENTREP1, COBLL1, LMBR1, SERPINE2, BDH1, UBE2D1, GPN2, MSANTD3, PLEKHG1, SLC9D1, NEIL3, YES1, NUP35,
ABCB1, FMC1, EPB41L4A, FBXL17, LPGAT1, KTN1, RASSF5, GABRQ, APIP, RNASEH1, OLFM1, CNOT4, POU5F1, WNT7A, SPATA6, NDUFAF4, MOB4, MCTP2, TKTL2, ORC5, IQGAP3, FAM13C, GYPC, CD164, UHRF1,
DPH6, FFAR4, SHCBP1L, EDRF1, NCALD, ELAPOR2, COMMD2, ARID4A, KIF3A, STARD7, ESYT2, RNF185, BOD1, PLXDC2, FBXO43, JAKMIP1, FBXO28, TMEM209, SUCLA2, KIF23, CEPT1, EZHIP, MIA2, PLD1, SUV39H2,
PCBD1, MED30, HPF1, NRN1L, PLAT, KDM1B, RSU1, IPO9, RNF32, UBE2D3, EXO5, LPP, ZNF664, C2orf76, DSC3, TMEM107, HUS1, RXYLT1, GBF1, NIT2, CTBS, STX8, HELQ, ACBD3, CENPU,
CDC42BPA, XRRA1, DENND6A, KCNH5, PTPRN, CEP95, EEA1, VIRMA, SLC31A2, POGLUT2, ACAT1, SLC15A2, H1-8, CENPX, BSCL2, AGBL1, GCLM, SLBP, USP3, TET3, BIRC2, BMP2K, ETV1, STK32A, TMEM87B,
CGNL1, DBF4, PHOSPHO2, SMOC2, MGST3, TRIM31, SLC16A12, ATP2B1, GNG3, TDRP, STEAP2, BANP, CEP164, ENPEP, TDP1, PLSCR3, CCDC172, TMCC3, DIPK1B, ABHD16A, TSHZ1, CNTN2, TBC1D19, SLK, TMEM151A,
APH1B, FAM124A, NDFIP2, AGK, FOXO1, PDCD6, SLC12A5, AP3B1, AIG1, MYO5B, SSB, ATL1, ZNF879, PJA2, STARD3NL, KBTBD7, TNFAIP8, CDK2AP2, KLHL28, MDM4, RCHY1, RAB2A, PYCR3, KPNA3, KIAA1328,
CMTM8, CTNNAL1, CPED1, ZBED3, UBE2I, LYSMD4, N4BP2, SEC61B, CEP55, DSC2, EIF2B1, COPG2, GCC2, CPS1, BUB1B, TMEM243, FARSB, TAF9B, GTF2A2, GNAT3, CHAC2, EDC4, POPDC2, PCGF6, DAZL,
RAE1, OBI1, NSMCE1, TDRD12, NFKBIZ, EFCAB14, ARFIP1, LRRFIP1, PAK1IP1, KLK15, TRPC5, SFT2D1, CAMTA1, MFHAS1, DNM1L, DNAAF4, DYNC2LI1, NUP88, RUNX1T1, DCBLD2, CCL27, GYG1, GRN, SPAG7, CDH20,
VPS35, AMFR, NFRKB, KDM6B, NAV3, PLAC8, PEX13, UNC50, GMNN, HSPE1, ZCCHC7, ZFYVE21, LHB, ZNF532, PAIP1, CD160, UBLCP1, ARHGAP12, CEP41, ORMDL1, PLCL2, HSDL2, SESTD1, PKD2L2, ELAVL2,
THUMPD1, TBPL2, GTF2B, LRP6, RB1, CUL1, SLC25A13, CMPK2, GDF9, STK36, SPOCK3, ERICH6B, CTBP2, UFSP2, NDUFAF2, NSF, RALGAPB, TXNIP, RALBP1, HIBADH, FERMT2, HSF2BP, HORMAD2, RPP25L, CRB1,
ATP6V0B, BARX2, FAM3D, SECISBP2, UBA3, MTUS2, TOX2, NME3, PSMA1, TM2D3, TNKS, RFESD, ZNF277, TMEM60, IMMP1L, PTGFRN, CERS6, RAB14, DIPK2A, NRP1, TRIM75, ELP3, OOSP2, BIN2, NRG3,
PEX7, CD48, USP30, PRSS48, FGF6, DAAM1, WLS, CXCR3, KCNMB3, ERCC5, MYL12B, NCOA4, PDHA2, TFAP2B, KPNA7, ERICH5, CHD9, RASA4, TRIM32, ADPGK, PLA2G4C, CRYL1, ANKRD66, CENPN, PLPP4,
PDE6B, ARMC3, DUSP23, VAMP3, NPM2, RORA, QSER1, DCLRE1A, PNKD, LAMA2, COMMD1, RALA, LLGL1, GALNT6, TMEM42, LAMTOR3, FPGT, ENY2, PDP1, LDHB, NUS1, RGS17, MRTFB, GMDS, MMADHC,
BFAR, CHD4, STARD13, RAD51AP2, ZC3H6, SLC30A9, TOR1A, MUSK, SLC35G2, RDX, BTBD10, VDAC3, SH3RF2, ATF6, LAMA4, PDLIM1, C5orf63, PPP3R1, MTHFD1, ZCRB1, DNAH5, CMC4, C2orf42, STXBP4, SKIC3,
SKAP2, PTPRE, SPON2, SLC34A1, THSD7A, LRRCC1, TMEM14A, OXCT1, SEPSECS, TMEM50A, AKAP7, AUH, PIK3R1, EPS8L3, PIGK, HACD2, COPS8, KIAA1217, TMEM171, CCDC152, MAP2K4, MIPOL1, DPYSL3, LPL, PHF6,
SH3YL1, SNX9, NEMF, SUCO, ABHD13, OCRL, LYST, SIN3A, ERG28, TGFB2, MZT1, SYNE2, PIGF, KCNMB2, CCDC47, TM9SF3, TPD52, CEP83, BTLA, RIOK1, TMEM128, RRAGC, RIT2, BMPR2, GLMN,
CCDC69, NFKBIA, U2AF1L4, SEC13, VTA1, SCOC, CPA1, SNURF, PRDX1, NPAS2, TENT5C, ZFP57, MYH2, ACSL3, DEGS1, SECISBP2L, GIPC2, CNN3, CPVL, CNOT11, RYK, RTTN, ECPAS, MAPK8, BPGM,
SVIL, TBC1D8, ZNF322, ERN1, ALG10, PDGFB, PLAC1, APOO, C6orf136, DNAJB4, GIMAP1, DDX25, CPAP, KLF7, RNF170, PDE3A, RRAGA, TAFAZZIN, SPTBN1, RRM2B, PLXNB3, PARD3, BCL7B, FETUB, MAGOHB,
MPHOSPH6, COX10, KCNH1, C1orf146, RIN3, STEAP4, SNCAIP, USP9X, CIB1, CHEK1, PPP2R5A, PHF14, MLLT10, SHPRH, CLIP2, CXCL13, C8G, CEACAM20, VPS13A, ARHGAP42, TBC1D14, CWF19L2, LRRC8D, ERICH1, RNF114,
RGS10, POC1B, KDELR2, SPNS1, DCUN1D1, GZF1, IL1R2, SLX4IP, PARL, KCNK18, PTPN22, SUCLG2, NINJ1, LAMB1, NUF2, LRRC49, STRN, KGD4, PTPRO, TNS1-AS1, ARL6IP1, PNPT1, EPHA4, TRIM68, MRGBP,
CCDC18, TTC34, GULP1, HAUS4, SATL1, TRAPPC2, BCL2L10, E2F5, PPP1R12A, COPRS, FAM234B, RAB18, RGS2, NAA35, HMGCLL1, IQGAP2, RPE, GKAP1, CPSF2, ODR4, SMIM11, TMEM237, TP53INP1, YWHAZ, FMO3,
TMC3, HHAT, ITGA6, MEIS2, SMIM14, ZNF692, LRRC40, CD55, NCEH1, SLC35B4, CCDC73, RUBCN, INSM1, MTPAP, CHD1L, TM9SF2, MYH11, CENPH, ARHGAP28, PINX1, SPATS2, CCDC146, LRP1B, PSENEN, DSG3,
ICE2, SRBD1, SDHA, CCSER1, SCAMP2, SPCS2, STXBP5L, NUP54, PRKG1, PRDM16, PLCB1, ARMC10, HIRIP3, SLC22A23, NOL4, MAEA, MPHOSPH8, C1orf35, GPM6A, FSIP2, UFL1, AKR1B1, CISD2, RAD50, LMO1,
EPS8, NGLY1, KBTBD8, IFT38, ICOSLG, SCLT1, ARID5B, ABRAXAS1, SLC25A26, ZSCAN20, ITIH2, ATG5, PABIR1, NKIRAS1, TUBB3, ZNF248, PLGRKT, EHBP1, CENATAC, AMOTL1, ACP6, HSPA4L, CCNDBP1, UXS1, FEV,
SRD5A3, TVP23B, CNOT7, HSF5, AK2, TH, RASA2, TTC12, RNF25, AADAT, NAV2, FH, COMMD3, MCU, GARIN5A, ZNF24, RNF17, PCM1, ADCYAP1R1, IFT43, ASPM, UBE3D, PPP1R10, GALNT9, SYTL4,
BIN3, HMG20A, TMEM218, SHISAL1, MUC15, PCGF1, VPS50, ARMC8, IPCEF1, BDKRB1, PFDN1, ELOVL7, TMEM35B, PLPP6, RSPO2, NDUFB5, SPART, LIN37, NANOS2, ARPC5L, TAC3, NSRP1, ARHGEF39, ISL1, RNF34,
MAT1A, TPK1, ATP2C1, FANCC, PTER, LMO7, TAOK3, TCAIM, VEZF1, METTL15, H2AC1, SPIRE1, CENPF, MSH3, DICER1, UCHL1, TAX1BP3, DNAJC8, AKAP9, SFR1, RALYL, SPMIP2, LHFPL3, TRAM1L1, C2CD5,
TRPS1, DORIP1, ARAP2, TRMT13, ITPR2, GATA3, SPEF2, ESRP1, CIAO2B, PPIL4, ITSN2, AOPEP, MCUR1, CLIP4, ABCA9, FOXN3, CD300C, CLCC1, SLC23A2, GNAT2, PSMG1, CCDC138, DNAH8, TPMT, FMN2,
SCG3, TFEC, SUSD3, SLC24A3, NPC1, RSRC1, ITGA9, HIF1A, SLC20A1, DCP1A, SYT10, FABP5, SMAD4, NUP37, SEC31A, EPSTI1, RALY, LAPTM4B, PRG4, PFDN4, RAPGEF5, RAD21L1, BEST3, LMNTD1, ACTN1,
RABGAP1L, CASP8, PALM2AKAP2, CD164L2, RALGPS2, SNX13, EVX1, RNF168, GPATCH11, PCID2, CD36, SLC4A8, OPA1, TRMT11, BEND5, C5, ZNF365, BTF3L4, YEATS4, DAP3, CCDC90B, EP400, PPIP5K2, GNG4, USP19,
MSMO1, HES6, NEDD4L, USP28, VPS36, CIT, STX12, TGDS, USO1, HMGCS1, CELF2, SMAD3, CAPN7, DBI, CRMP1, TEX36, LRRC8B, CTNS, TTC6, MKLN1, JAK1, NUDT7, GTSF1, SLC2A13, USP15,
DCN, CDO1, SINHCAF, GRM4, TSC22D1, RLN3, SCML2, CRYM, MSL3, BMAL1, CLTRN, THUMPD2, NDUFS6, TMEM232, ARFGEF3, WDR76, CBX1, ST3GAL5, NUDT5, DHRS1, MTFR2, GNPDA2, BTG4, NAE1, LPIN2,
C5orf15, COMP, DAZAP2, ELF2, UNC5C, RAB8B, WDR17, TMEM38B, GPR108, ESR2, GORASP2, GNG12, PHF3, ZUP1, NALF1, IDI1, PIGU, ZMAT4, BAIAP2L1, CNGB3, MARCO, TRAPPC3L, SRPK1, ZAR1, ICA1,
SMAD1, MTARC2, REXO2, RNF38, CMYA5, TEX26, NDC1, GOLGA4, NECTIN3, PDHX, CFAP97, NDUFAB1, PTTG1, ICE1, CCNYL1, MAT2B, PLK4, HSBP1, ACP1, ZCCHC3, OOEP, SH3BP2, LYPLAL1, MAPRE1, GAS6,
CENPV, ZCCHC8, SLC2A10, GLCCI1, MAP3K6, MASTL, UBAC2, POLR2G, CKS1B, MORF4L2, POU2F1, ATL2, SYPL1, EXOC4, CRABP2, EIF4E3, CRTAC1, MS4A2, ASZ1, SLC39A10, RBM18, ERGIC2, EBPL, DCLK2, SRPK2,
TSGA10, ASDURF, DCAF8, FAM193A, RDH10, BIK, COQ10B, SNRNP27, PARP12, ADSS2, SNX18, ECHDC1, RPA1, BROX, KLHL30, RTRAF, GARIN2, BANK1, PALB2, C8B, ENOX1, TMEM163, BLVRA, ARL13B, TRDMT1,
AP3M1, PSMA7, COPB1, KIAA0586, LPCAT2, PCDH9, ISOC1, PALS1, FNBP1L, MLLT3, CD180, GOLGB1, KLHDC2, CEP57L1, UQCRC2, ELOVL5, SCAPER, CDC37L1, STYK1, SART3, EHF, PPARGC1B, NAA30, HDIP1, CC2D2A,
LZTFL1, CNOT6L, SYNJ1, GXYLT1, RFC3, CHN2, MLXIPL, BRCC3, PSEN2, JARID2, NCKAP5, EFNA4, GLRX, SLC3A2, RAB11A, MRPL24, RAC1, KLHL32, CHD6, EEF2K, RBM46, TMEM181, GNB4, TBC1D15, PPP1R42,
DIRAS2, LRRC17, ACAP2, FIP1L1, NDUFS4, RNF14, NDFIP1, FHIP1A, IZUMO1R, IGSF3, VMA21, VGLL4, EZH2, GGCT, JKAMP, PECR, DLG1, CCDC191, MYOC, JAG1, SMC4, TIAM1, SENP8, MAP2K1, APPL1,
IPO8, CA8, BLCAP, GOLPH3L, SLC9B1

Decreased expression (384):
BAG3, HMOX2, TUBGCP6, OR4D5, GOLT1B, TAS1R3, PRTN3, TBC1D2, TAF1C, UQCC3, BECN2, CHKA, AMIGO3, COQ4, SLC4A11, SOCS2, RHBDL2, EXOC3L2, EPM2A, RENBP, NOP2, HMGB3, C19orf84, ADSL, DNAAF1,
PNLIP, FLVCR2, NIFK, SOWAHC, MYORG, SLC27A4, TPCN1, LBH, GDAP2, PLAC9, UBTD2, NUP62CL, MYC, DHX8, CNDP2, ELOA, LARP1, JPT1, MPPE1, KDM3A, SLC25A10, TNPO3, MKRN1, EEF1AKMT1, EIF3H,
TMEM50B, GPKOW, MYO15A, FGF4, MOB1A, MUC13, DR1, TRIR, TOE1, SLC1A4, CFAP157, RAB42, PPM1G, MAN1B1, RBM8A, PRRX2, CACNB1, TBC1D9, CCDC125, WIPI2, C14orf119, EML3, TSR1, TCHH, POU6F1,
NEURL2, YTHDF2, CSRNP1, MFAP4, SIGIRR, DLG4, DUOXA2, FOLR1, SCARF1, KANK4, CST7, UAP1L1, GPR161, AIRIM, UBTFL1, TRIM25, KLHL10, ATXN7L3, GABPA, CBFA2T2, MAST1, SEZ6L, EVA1A, UBASH3A, GABARAP,
SYP, TRIB3, FOXI3, SLC16A6, NPR1, KPNA1, KDM4C, DPM1, ALLC, CFP, C22orf39, PRR13, ZNF280C, PSME1, TSPAN15, HIPK1, OR1R1, CEND1, RPL21, ILF2, NOL7, MYL11, LTBP3, TEKT1, RPL39,
EIF2S3, MOCS3, PPCS, RGS11, PAPOLB, CXCL16, TINAGL1, FEM1C, LCK, CLU, OCM, ELOVL6, SDF4, PLCD4, ALS2, SLC8B1, RBM5, EIF2B4, C6orf132, L1TD1, ANAPC2, FANCF, DOLK, HS6ST2, RAB40C,
ITPKC, SLC1A5, FBXW9, MIER3, TIPE2, RLF, RBMX2, DCAF10, PITPNB, IMP3, ADRB3, MDN1, POLR1E, AIMP2, NUP210L, FAAP24, CREB3L3, MICALL1, LINC02560, ISG20L2, MGARP, CCDC126, C2CD2L, SLC13A2, TRAF2,
MYBPC1, NIPA2, APOM, PRKCQ, FBXO44, XPNPEP1, ALYREF, MPDU1, SZT2, RPL7L1, RPUSD2, ERO1A, NEMP1, RPL31, TERB2, HEXIM1, ARHGAP30, RAD9A, STAC2, ZYG11B, FLT3LG, CALCOCO2, FAM43B, RNH1, AMHR2,
SAT2, LAMC3, SLC34A2, ZNF622, TMUB2, FOXR1, CLTB, RLBP1, GUCA1A, RCL1, FCGRT, SLC46A1, EXOC8, LCTL, IRAK2, ANKRD10, CRABP1, MTUS1, AOC2, TOR3A, DRD3, TRPC6, TOMM5, DDX43, PKN3,
OCIAD2, NOP16, SUPT20H, KARS1, TNFRSF17, EID2, MCTS2, HSD17B6, DQX1, JADE1, RPL3, BCL2L14, GMEB2, SARDH, MYO1G, PLEKHG6, RPL35, OXLD1, GGT6, CYBRD1, CDSN, NUFIP1, C1QTNF4, P2RX7, IFNGR1,
ACSS2, CDC25C, TSPAN4, ELL2, MRPL12, PMEL, AGMAT, ZNRF1, ORMDL3, SPZ1, MGLL, ETF1, LYRM9, KDM5B, GNL3L, C1orf54, GRIN1, XAB2, PDZD4, INKA1, GBA1, ZNF287, CLDN6, SLC39A3, TCP11L1,
KCNJ5, WRAP53, LRRC2, BTBD19, OXSR1, PITPNM1, POLR3G, PANK3, SLC26A8, ADAT3, DECR2, WDR77, TIGAR, ECM2, ATCAY, USPL1, HNRNPAB, AJUBA, SORD, AKAP8, GFOD2, YARS1, CATSPERZ, CATSPERG, BBS1,
RAB5A, TACR3, MAP3K14, IRS2, SS18L2, NR5A2, DHX9, HIPK3, PDXK, RADIL, SNX5, KDM4B, UNC45B, BTBD18, LST1, NANOS3, CRYBG2, CBFB, PEA15, PRKCG, WHR1, ARIH2, TSKS, RAB19, GPD1L,
LGALS2, PTRH1, IFI35, PURB, EMC3, KRIT1, RRAS, SYS1, CUEDC2, TBXA2R, PIN1, CDC14B, ZPR1, FAXDC2, NR1H3, UQCR10, ZCCHC13, WDR4, RPS27A, SELENOS, TIMM22, RPS20, NSUN5, P4HTM, ANKRD39,
SCIMP, SBNO1, TMEM191C, RAB39A, ZNF239, SLC27A5, FLYWCH2, GLMP, CSDC2, GDE1, KLB, KMT5B, BOP1, NOM1, ISG15, SPMIP10, INTS6L, RUNDC1, SLC5A11, CCT6A, NOSIP, TRMT9B, UNC119B, SSMEM1, MTMR1,
RPRD1A, PIWIL2, HARS2, TSR3, SIX1, MAP1LC3A, GPR75, PTDSS2, KBTBD2

Gene list: GSE149264,GSE149267_4_v_3_trp53_mouse
wt late 2 cell rep embryo tag mouse vs trp53 ko egg ii mouse (RummaGEO, )
Study: GSE149264, GSE149267
Link: https://rummageo.com/term-search?q=GSE149264,GSE149267
